Set: FGFR3 KD HUMAN GSE41035 SAMPLE 105
Species: Homo sapiens
Database: KEA3, kinase perturbations GEO library
Content: genes that change after a single kinase is perturbed (GEO study)

Genes (268):
ACTB, ADGRB2, AFM, AGBL2, AKT1S1, ALPP, ANHX, ANKRD6, ANXA10, ANXA3, AQP5, ARL5C, ASCL5, ASIC5, BAMBI, BASP1, BDH2, BEGAIN, BEX2, BEX4, BFSP2, BMP10, BMP2, BPIFB4, C1orf220,
C1orf87, C6, CALD1, CAVIN1, CCL14, CCL3, CCNP, CD109, CD14, CD72, CDC6, CDS1, CERCAM, CFD, CHIT1, CHST2, CHST4, CIDEA, CLIC3, CLSTN2-AS1, COL5A1, COLGALT1, CRB1, CRLF1, CSMD2-AS1,
CT45A1, CYP1B1-AS1, CYP2F1, CYP2S1, CYS1, DAB2, DKK1, DOC2B, DPEP2, DPH6-DT, DPP10-AS1, DPY19L2, DRD4, DSCAML1, DYRK4, EGFLAM-AS4, EHD2, ELFN1, EN1, ENTREP1, EYA2, F13A1, FABP5, FAM225A, FAM229B,
FAM27D1, FGFR3, FLJ35700, FLNA, FRAS1, FRMD3, FRMPD2B, GABBR2, GABRP, GABRR1, GALNT8, GAS1, GC, GKN1, GPR34, GPRC5D, GSC, GSTT2, GUSBP5, HCLS1, HDX, HERC5, HMGA1, HMX2, HTR2C,
ICAM5, ID1, ID2, ID3, ID4, IFI30, IFNA16, IGF2, IGFBP6, IGSF21, IPO13, ISX, KCNIP1, KIAA1210, KIR2DL5A, KREMEN2, KRT17, KRT33B, KRT5, KRT75, KRT82, KRTAP10-12, KRTAP4-1, LBH, LECT2,
LGALS1, LGR5, LHFPL6, LINC00310, LINC00470, LINC00842, LINC01141, LINC01289, LINC01347, LINC01432, LINC02877, LIPG, LKAAEAR1, LOC100127940, LOC100128727, LOC100128909, LOC100130357, LOC100287037, LOC100287834, LOC100289436, LOC100506798, LOC100507165, LOC100507224, LOC100510640, LOC101927657,
LOC101927769, LOC101927948, LOC101928446, LOC101928940, LOC255654, LOC283674, LOC283745, LOC286083, LOC340340, LOC400654, LOC400965, LOC643549, LOC729173, LRG1, LRRC32, LRRC63, LRRN1, LY6D, MARVELD1, MAST1, MBIP, MCM3, MDK, MT1F, MT1H,
MT1HL1, MT1X, MT2A, MUC19, MYL9, MYO1F, NAP1L5, NCF1, NDNF, NECTIN3, NIBAN1, NME4, NMNAT2, NPW, NRAS, OLR1, OR6A2, OXGR1, OXT, P2RY4, PADI3, PALM2AKAP2, PCDHA9, PDGFD, PGBDF,
PGLYRP3, PID1, PIK3C2G, PITRM1-AS1, PKP1, PLAGL1, PLAU, PLD3, PLEKHH3, PLSCR4, PNPLA7, POGLUT3, POTEKP, PRLH, PRSS23, PSG5, PWWP3B, PYCARD, R3HDML, RBM34, RCAN2, RGMB-AS1, RHOXF1, RIIAD1, ROBO1,
RUNDC3B, RYR1, S1PR3, SAXO1, SEC63, SERPINB2, SERPINH1, SHANK1, SHE, SLC16A9, SMKR1, SPINK4, SPINK6, SPINK7, SPMIP5, STING1, SULF2, SUSD5, SYPL2, TCF7L1, TM7SF2, TMEM255A, TMEM45A, TMSB15B, TNNI3,
TP53, TRIM22, TRPC1, TRPC5OS, TSPAN8, TTTY11, UBE2E2, UCP2, VENTX, VN1R2, WDR97, WIPF1, ZBED2, ZDHHC8BP, ZGLP1, ZNF610, ZNF861P, ZNF883
